CPC006 PL21 6H-BRD-K05649647-20.0
Homo sapiens, Enrichr library LINCS L1000 Chem Pert

Set type: genes differentially expressed after treatment with a drug or compound
Resource: https://clue.io/

Up-regulated or higher (117):
ABI2, ACOX1, ACTG1, ADH5, AGL, ALDH1A2, ALDH7A1, APEH, ASCL1, ASPN, ASRGL1, BMAL1, C5, CACNA1G, CACNB2, CALM1, CALU, CAPRIN1, CASKIN2, CAT, CBLL1, CCL25, CCND2, CD24, CD40,
CDH3, CEP76, CLCNKB, CLN3, CMAS, COCH, COPS7B, CRB1, CXCR5, DDX31, DYNC1LI2, EHBP1, EI24, ELAC2, EMX1, EP300, EPHA3, ERBB3, ETF1, FAM174C, FBXL12, FBXL15, FCGR2A, FERMT2, FST,
GGTLC1, GJB3, GNG5, GOSR2, GPSM3, GREM2, GSAP, GYS1, H2BC4, HIGD1B, HK1, HNF4A, HSPG2, IDUA, IFNGR1, IMPDH1, INHBE, INO80B, INPP5D, IQSEC3, KAZALD1, KIF5C, KLHL27, KRT16, LSM14A,
MARS1, MEAK7, MNAT1, MSX1, NOX4, NPM1, NR0B2, NR3C1, NRCAM, NUDT7, ODR4, OGFOD1, OR10J1, P4HA2, PIP4K2A, PKP3, POU3F2, PPP1CC, PPP2R5D, PPP6R1, PTMA, RAD50, RPA2, SHB, SIGLEC8,
SPICE1, SYNRG, TAF1A, TAPBPL, TBC1D1, TBC1D16, TMEM109, TPM1, TRIM13, WFDC8, ZNF821, ZNF83, ZNF862, ZWILCH, ZWINT, ZXDB, ZXDC

Down-regulated or lower (76):
AAK1, ACAA1, ACTB, ADGRB1, ALDH6A1, ANKRD36BP2, ANO2, APRT, ARHGAP33, ARL6IP1, ARL6IP4, ASGR2, ATP2A3, BAHD1, BAIAP2, BDH1, BSPRY, CADM4, CALR, CASK, CD68, CDC42, CDK10, CEACAM7, CENPC,
CHMP6, CLSTN1, CNPY2, COL11A2, COL19A1, COL4A3, COL6A1, CR2, CRYBB1, CRYZL1, CYLD, DBP, DHDDS, DNAJC1, DNAJC22, DNTTIP2, DUSP4, ECEL1, EEF1D, EGFL6, EML3, FBXO5, GPER1, GPR135, HCK,
HFE, HSPH1, IGHM, INAVA, KLHL21, MBNL1, MELK, MYCBP2, NPRL3, NREP, PGRMC1, PIK3R3, PLPP1, PTK2, RAB27A, RXYLT1, SEC61A2, SLC35F6, SMARCC1, SNTB2, SRC, STX1A, TFDP1, UBE3B, ZBTB3,
ZNF586
